Set: Human Intestinal Dc Mnp GSE59386 1
Species: Homo sapiens
Database: Enrichr library RNAseq Automatic GEO Signatures Human
Study: GSE59386
Set type: genes differentially expressed between conditions of a GEO RNA-seq study

Up-regulated or higher (250):
ABCC11, ABHD12B, AC009299.4, AC074141.1, AC090498.1, ACCS, ACKR1, ACSM2B, ADAMTS4, ADAMTS7, ADCYAP1R1, ADGRG4, ADORA3, ANKLE1, ANXA8L1, APOC2, APOC4-APOC2, AQP7, ARK2C, ARMC10, ATP1A4, ATP8A2, ATXN3, B3GALT5, BCAM,
BCAN, BCRP2, BORCS7-ASMT, BSN, C5orf63, CACNG8, CALB1, CCDC33, CCT6B, CD101, CD151, CEACAM5, CEP295NL, CERCAM, CH17-64J14.4, CHCHD5, CLCN7, CLDN4, CLTCL1, COL11A2, COL8A1, CRYBG2, CTD-3105H18.14, CYP2F1, DAAM2,
DDR1, DKK3, DMAC2, DOCK6, DUOX2, ELAPOR1, EPHA8, EPS8L3, ERBB2, ESPNP, F8A3, FAM120C, FAM180B, FAM86B1, FBN3, FOXP3, GABRE, GABRP, GALNT16, GAPDHP67, GAS2L2, GNRHR2, GOLGA6L17P, GOLGA6L22, GOLGA6L3P,
GOLGA8EP, GOLGA8J, GPA33, GPR179, GPRASP1, GRB10, GRIN2B, GRM4, GYG2P1, HERC2P10, HHLA1, HLA-DQA2, HLA-DRB3, HLA-DRB5, HLA-DRB7, HLA-DRB8, HLA-H, HNF4A, HSPB6, IGDCC4, IGFN1, IHO1, IKZF4, IL22RA1, IRX3,
KIAA1549L, KIF5C, KIR2DP1, KIR3DL2, KIRREL1, KLK3, KRT13, KRT15, LAMA1, LGI3, LHCGR, LOXHD1, LPAL2, LRFN2, LRRK1, MAGEC3, MAGED4B, MAPK10, MC2R, MDGA1, MFRP, MLYCD, MOSPD2, MPIG6B, MTCO1P40,
MTCO3P12, MTND5P11, MUC13, MUC16, MUC17, MUC3A, MUC4, MUC5B, MUC6, MUCL3, MYH14, MYRF, NALF2, NAP1L2, NES, NFASC, NKX6-3, NPBWR1, NRN1, NXPE1, OR2W3, OR6N1, OR7E129P, OR7E94P, OTOG,
OTUD7B, PAX7, PBX1, PCSK1N, PDE10A, PEAR1, PGA3, PGC, PHEX, PITPNM3, PITX1, PKD1P5, PKNOX2, PKP1, PLA2G3, PLEKHA6, PLEKHB1, PLXNA4, PPAN-P2RY11, PPP2R2C, PRAMEF15, PRAMEF18, PRAMEF9, PRELP, PRR30,
PRRG3, PRRT1, PSMC1P7, PTCH1, PTPRF, PTPRT, RAPGEF3, RAPGEFL1, RCVRN, REXO1L1P, RND2, ROBO3, ROCK1P1, RP11-1023L17.2, RP11-12A20.7, RP11-159J3.1, RP11-331G2.6, RP11-335L23.2, RP11-460E7.8, RP11-744K17.8, RP11-794P6.2, RP11-797H7.1, RP11-823P9.3, RP11-989E6.11, RPL23AP66,
RRP7BP, SCGB3A2, SEPTIN4, SERPINH1, SH2D4B, SHROOM2, SIGLEC30P, SLC28A2, SLC35F3, SLC44A3-AS1, SLC6A1, SLC6A11, SLC6A17, SLC6A19, SLC9A4, SLCO1A2, SLITRK2, SMIM45, SMYD1, SPDYE2, SPEG, SRRM4, ST6GALNAC1, SYPL2, TAGLN,
TARDBPP2, TBC1D3P2, TBX10, TCAM1P, TCP10L3, TFAP2A, TMEM116, TMEM238L, TRIM50, TTC39A, U82671.8, UPK2, USP17L6P, USP17L9P, VIPR1, WDR87, ZDHHC14, ZDHHC22, ZIC4, ZKSCAN3, ZNF341, ZNF679, ZNF699, ZNF774, ZNF8-ERVK3-1

Down-regulated or lower (250):
AC013264.1, ACADM, ACSL5, AKIRIN1, ANKRD33B, AP2B1, ATF4, ATG3, ATP1B1, ATP5F1B, ATP5MC3, ATP6V1H, BACH1, BAZ1A, BCL2, BIRC3, BRD7P4, BTF3, C5orf15, CAMK2D, CCDC107, CCNK, CCNY, CCT5, CCT8,
CD1B, CD1C, CD274, CD40, CD80, CD83, CERS6, CH507-42P11.8, CHAF1A, CIAO2A, CPEB2, CREB3, CSDE1, CTB-63M22.1, CUL3, CXCL9, CYLD, CYSTM1, DADB-127H9.10, DAMA-236L13.20, DAP, DARS1, DENND4A, DIPK2A, DLD,
DNAJB11, E2F7, EDEM1, EGLN1, EIF2AK1, EIF3FP3, ERBIN, ERCC6, ERN1, ETV3, EVI2A, EZR, F8A1, FAM177A1, FAM53C, FBXO33, GLUD1, GNG2, GNL3, GPS1, GSPT1, GTF2B, HADH, HEXIM1, HIVEP1,
HIVEP2, HLA-DRB1, HLA-DRB4, HNRNPF, HNRNPR, HSP90AB2P, HSPA9, ID2, IDI1, IFITM1, IFITM2, IGBP1, IGHM, IGHV3-11, IGHV3-21, IGHV3-30, IGKV1-9, IGKV1D-33, IGLV2-11, IGLV3-19, IGLV3-25, IGLV5-52, IL1R1, INSIG1, IPMK,
IRAK2, IRF1, IRF8, ITGA4, JMJD8, JOSD1, KARS1, KCNC3, KRR1, LAP3, LGALS9, LOC102724594, LRRFIP1, LRRFIP2, MAD1L1, MALT1, MAP3K8, MDH2, MLF2, MPEG1, MRPS35, MTCO1P12, MTCO1P53, MTCO3P22, MTND4P24,
MX1, MYCBP, MYOF, NAA20, NDUFAF2, NDUFB8, NEK1, NFAT5, NFE2L3, NOLC1, NONOP2, NPIPB9, NR1D2, NRIP3, NT5DC1, NUCLEOLIN, OAS3, OAT, OSER1, OTUD4, OXNAD1, OXSR1, PABPC1, PANX1, PDZD11,
PGAM1, PGAM1P6, PIM1, PIM3, PLAAT4, POLR2G, PPIAP22, PPIF, PPP3CC, PPT1, PRDX2, PRELID3B, PRKCB, PSMB10, PSMB2, PSMB6, PSMB8, PSMC1P1, PSMD1, PSME1, PTEN, PTPRJ, PURB, RAB7A, RAD21,
RANBP2, RAP1A, RAP2A, RBBP6, RBPJ, REL, REV3L, RGPD1, RGPD2, RGS13, RHEB, RHOA, RIOX1, RIOX2, RIPK1, RP1-130H16.18, RP11-169K16.8, RP11-198M15.1, RP11-234A1.1, RP11-320L11.2, RP11-461G12.2, RPL3P2, RPL9P8, RPN2, RPS4XP22,
RPSAP53, RRAGC, SAMHD1, SCP2, SDAD1, SECISBP2, SELENOK, SERPINB9, SETBP1, SIAH1, SIGLEC14, SLC10A1, SMS, SNRPD2, SNX9, SPRED2, SQSTM1, SRPRB, ST8SIA4, STAT1, STK40, SYK, SYNCRIP, TAF4B, TAX1BP1,
TBC1D3D, TGIF1, TIMMDC1, TMED10, TMEM144, TNFRSF10B, TNFRSF18, TPI1, TRAF3, TRMT6, TSG101, TVP23CP1, UBASH3B, UBE2L6, UBL3, ULBP2, VAMP7, VDAC1, VRK2, WARS1, YBX1, YME1L1, YTHDC2, YWHAE, ZBTB1
